Organism: Homo sapiens
Source: CM4AI KOLF21J CRISPRi Gene Perturbation Atlas, Harmonizome

Up-regulated genes (259):
ABCG5 ABO ACAP2 ACTL7A ACTN3 ACVR2A ADAMTSL5 AGR2 AKR7A3 ALDOB ALOX15B ALS2CL ALX3 APOBEC3H AQP1 AQP2 ARMC3 ARMS2 ARPP21 ARV1 ATG2B ATOH1 ATP5MG BCKDHA BHLHA9
BIN2 BIRC3 C11orf58 C11orf98 C14orf93 C16orf86 C22orf42 CAPSL CARD16 CARD9 CBX8 CCDC9B CCKBR CCL17 CD19 CD300A CEBPA CFAP184 CHD7 CHRNA1 CHRNB3 CIMAP1D CIROP CLCA2 CLDN9
CLEC9A CLIP4 CNBP CNR2 COL16A1 COX7A1 CRHR1 CSF1R CST11 DCTN2 DERL1 DLX3 DNLZ DOCK6 DPP6 DRC5 DYNLL1 EBF3 EIF4ENIF1 ENPP6 FAM161B FBXO40 FBXO5 FGF7 FHIT
FOXA3 FOXD4L5 FOXE3 GBP6 GCNT3 GLOD5 GLYATL3 GPR132 GPR21 GPR82 GPRC6A GRIA2 GRM6 GRWD1 GTF3C1 H1-6 H2BC1 H2BK1 H3-5 HAO2 HLA-DPA1 HSPA1L ICAM4 IDI2 IFIH1
IKZF5 IL18R1 ILRUN IMPG2 INHBB KAZALD1 KCNE2 KCNK4 KCNU1 KCTD16 KIF12 KLHL2 KLHL31 LAIR1 LCNL1 LOC114841035 LRCOL1 LRRC42 LRRC71 LRRC75B LY6G6C LY6L LYVE1 MAB21L3 MAL2
MANSC4 MAP1LC3C MB MEPE MESP1 MINDY4B MMP28 MSL3 MSX1 MUC6 MYBPC3 MYL5 MYL6 MYZAP NAE1 NES NKX6-1 NMUR1 NOTCH2NLB NOTCH4 OCM ODR4 OIT3 OLR1 OR2A1
OR2F1 OR5A1 OR9Q1 ORM1 OXGR1 PAPOLB PCDHB1 PCDHB9 PCDHGA3 PECAM1 PGA3 PIKFYVE PKD2L1 PLA2G2C PLEKHN1 PNMA2 PNMA5 PNOC POU3F1 POU4F1 PPP1R3G PPP3CB PRB2 PRDM6 PRODH2
PROP1 PROSER3 PROZ PRPH PRSS48 PTH PTP4A1 RAB11A RAB44 RAB7B RAD21L1 RAI14 RASA4B RASAL3 RASSF6 RBM4 RDH8 RGPD5 RGPD8 RNF113B RNF222 RNF227 RPS19 RSAD1 RSPH10B
RUFY4 SCGN SEC23B SERPINB5 SHBG SLC22A16 SLC22A9 SLC23A1 SLC2A3 SLC2A5 SLC38A3 SLC39A13 SLC46A3 SLC4A1 SLC5A1 SMIM35 SORCS1 SPACA5 SPDEF SPINK9 SPMIP6 SPRN SSC5D ST18 STPG4
TBC1D3I TCP11X1 TEKT2 TIGIT TLR1 TMC2 TMEM121 TMEM185B TMEM258 TMPRSS11A TMPRSS12 TPBGL TPO TUBA4B TWIST1 TYW3 UBXN11 UCP1 UGT1A8 UPK3BL1 URM1 UTP11 WFDC6 WT1 ZAR1
ZBTB16 ZBTB25 ZC3H11C ZGLP1 ZMAT2 ZNF441 ZNF541 ZSWIM7 ZSWIM9

Silenced gene: SUN1
